Set: CPC010 VCAP 24H-balsalazide-10.0
Species: Homo sapiens
Database: Enrichr library LINCS L1000 Chem Pert
Set type: genes differentially expressed after treatment with a drug or compound
Resource: https://clue.io/

Up-regulated or higher (61):
- CEBPD (CCAAT enhancer binding protein delta)
- ADAMTS8 (ADAM metallopeptidase with thrombospondin type 1 motif 8)
- PROS1 (protein S)
- ATRX (ATRX chromatin remodeler)
- HPRT1 (hypoxanthine phosphoribosyltransferase 1)
- HAVCR1 (hepatitis A virus cellular receptor 1)
- DNMT3L (DNA methyltransferase 3 like)
- CACNA1D (calcium voltage-gated channel subunit alpha1 D)
- PLS1 (plastin 1)
- CCDC144A (coiled-coil domain containing 144A)
- EGFR (epidermal growth factor receptor)
- ADH5 (alcohol dehydrogenase 5 (class III), chi polypeptide)
- CCDC15 (coiled-coil domain containing 15)
- ARID5B (AT-rich interaction domain 5B)
- CA14 (carbonic anhydrase 14)
- DPYSL4 (dihydropyrimidinase like 4)
- TOR1AIP1 (torsin 1A interacting protein 1)
- AMDHD2 (amidohydrolase domain containing 2)
- EED (embryonic ectoderm development)
- DTNA (dystrobrevin alpha)
- SOS2 (SOS Ras/Rho guanine nucleotide exchange factor 2)
- FBXO11 (F-box protein 11)
- APBA1 (amyloid beta precursor protein binding family A member 1)
- ADAMTS7 (ADAM metallopeptidase with thrombospondin type 1 motif 7)
- CYLD (CYLD lysine 63 deubiquitinase)
- AKR1C2 (aldo-keto reductase family 1 member C2)
- CLCNKB (chloride voltage-gated channel Kb)
- AAGAB (alpha and gamma adaptin binding protein)
- IGLV2-23 (immunoglobulin lambda variable 2-23)
- CAPN10 (calpain 10)
- ANKRA2 (ankyrin repeat family A member 2)
- P2RY13 (purinergic receptor P2Y13)
- CYP2A7 (cytochrome P450 family 2 subfamily A member 7)
- DDIT4 (DNA damage inducible transcript 4)
- NOL3 (nucleolar protein 3)
- NUP210 (nucleoporin 210)
- TRAPPC6A (trafficking protein particle complex subunit 6A)
- CLEC16A (C-type lectin domain containing 16A)
- ME2 (malic enzyme 2)
- DYNLL1 (dynein light chain LC8-type 1)
- ASMT (acetylserotonin O-methyltransferase)
- ATF7IP (activating transcription factor 7 interacting protein)
- COL6A3 (collagen type VI alpha 3 chain)
- ADO (2-aminoethanethiol dioxygenase)
- ARFIP1 (ARF interacting protein 1)
- NPRL3 (NPR3 like, GATOR1 complex subunit)
- GRB10 (growth factor receptor bound protein 10)
- PRKAG2 (protein kinase AMP-activated non-catalytic subunit gamma 2)
- GLP1R (glucagon like peptide 1 receptor)
- CASP10 (caspase 10)
- DCTN5 (dynactin subunit 5)
- MTCL1 (microtubule crosslinking factor 1)
- CCR1 (C-C motif chemokine receptor 1)
- GAPDH (glyceraldehyde-3-phosphate dehydrogenase)
- DCUN1D4 (defective in cullin neddylation 1 domain containing 4)
- DIMT1 (DIM1 rRNA methyltransferase and ribosome maturation factor)
- GPR161 (G protein-coupled receptor 161)
- HEXA (hexosaminidase subunit alpha)
- CD84 (CD84 molecule)
- IFNA2 (interferon alpha 2)
- PTPN2 (protein tyrosine phosphatase non-receptor type 2)

Down-regulated or lower (83):
SHB, CPLANE1, ETV7, TRAPPC13, TNFRSF25, APOC4, TPD52L2, DEGS1, GTPBP4, OXCT1, CCNH, FGFR3, UBE2L6, CDKN2D, PIP4K2B, CNOT4, IL1R1, CIAO3, PSME2, ZYX, AMD1, STAT5B, KIFBP, CRISP3, FCAR,
DLGAP1, NR4A2, FOLH1, SMNDC1, RBM15B, PPIG, CAPN2, DYNLT3, C2CD2, FGFR2, SPTAN1, FERMT2, SNCA, ANKRD36BP2, ZC2HC1C, MYL9, SNHG20, ANKHD1, AKT1, REEP4, NPEPL1, FTSJ1, CES3, ABCC6, CRYZ,
HAO2, ZSCAN16, GYG2, ZZEF1, CD86, RPA1, GRK3, HAUS6, UBE3B, ASGR2, FXYD7, AGER, TGM1, DUSP3, EPM2A, GUCY1A2, ARMC8, CHIC2, ADM, ACTB, ADCK2, CRYBB1, PSMG1, ALDH18A1, HGF,
KDSR, TGFBR2, ANKRD34C, GTSE1, COA1, ADAM5, ADI1, ZSCAN12
